# BRD-K81592585_DM-55-3 BRD-K81592585_PC3_24.0_h_10.0_um

Organism: Homo sapiens
Source: Harmonizome dataset LINCS L1000 CMAP Signatures of Differentially Expressed Genes for Small Molecules
Set type: small molecule perturbation
Association: gene-small molecule associations by differential expression of gene following small molecule perturbation
Measurement: gene expression by L1000 assay

Increased expression (31):
VEGFA, LDLR, NSDHL, FADS1, FDPS, PHGDH, SC5D, EBP, CD24, DDIT4, CYP51A1, TRIB3, ABHD4, HMGCS1, MSMO1, SQLE, FADS2, DHCR7, PTX3, SCD, SLC7A11, IDI1, SERPINA1, LSS, INSIG1,
AHNAK, S100A2, ASNS, FDFT1, CDH11, DHCR24

Decreased expression (8):
- MTUS1 (microtubule associated scaffold protein 1)
- NR2F2 (nuclear receptor subfamily 2 group F member 2)
- SUV39H1 (SUV39H1 histone lysine methyltransferase)
- 1060P11.3
- TCIM (transcriptional and immune response regulator)
- FOLR1 (folate receptor alpha)
- CFH (complement factor H)
- PLCB4 (phospholipase C beta 4)
